Organism: Homo sapiens
Source: Harmonizome dataset Tahoe Therapeutics Tahoe 100M Perturbation Atlas
Set type: drug perturbation
Association: gene-drug perturbation associations by differential expression of gene following drug perturbation
Measurement: gene expression by RNA-seq

Increased expression (57):
FGFR2 FAT1 LAMB3 MYO1E SMURF1 IGFBP3 CTNNA1 LMO7 ITGA2 LPP NDRG1 TMSB10 IMMP2L ANXA2 BNIP3L ZFAND3 SLCO1B3 GBE1 FNDC3B S100A10 RPS8 RPS6 PDE4D RPL31 AKAP12
RPS27A PARD3 RPS23 RPS19 RPS3 LDHA ACTG1 KCNMA1 HSP90B1 ZSWIM6 PRELID2 ASPH PKM RAB7A SPTBN1 TXNRD1 RPL37 EZR SLC38A1 KTN1 RPS13 RPL37A MCL1 AGAP1 TPM4
PABPC1 ENO1 DSCAM GAPDH EIF1 SPAG9 SLTM

Decreased expression (42):
FN1, VIM, EGFR, ERO1A, CD44, ITGB1, MT2A, ZNF292, B2M, TRIO, CXCL8, MYO6, MAML3, INHBA, RTN4, ELL2, PRRC2C, USP34, UBE2D3, IFIT2, PLOD2, PTK2, TPT1, RPL12, HDLBP,
RPLP1, GPRC5A, RPL26, LRP1B, SBF2, HSP90AA1, RPS12, HSP90AB1, EXT1, FTL, NFAT5, GOLGA4, CD55, PTMA, RPL35A, POTEF, RPL23

Gene set: AZD-7648_NCI-H596
AZD-7648 perturbation in NCI-H596 cell line (Tahoe Therapeutics)
